Organism: Homo sapiens
Source: Harmonizome dataset LINCS L1000 CMAP Signatures of Differentially Expressed Genes for Small Molecules
Set type: small molecule perturbation
Association: gene-small molecule associations by differential expression of gene following small molecule perturbation
Measurement: gene expression by L1000 assay

Increased expression (88):
- CYB5R1 (cytochrome b5 reductase 1)
- RPS27L (ribosomal protein S27 like)
- KRT15 (keratin 15)
- AKR1B10 (aldo-keto reductase family 1 member B10)
- LAMP2 (lysosome associated membrane protein 2)
- FN1 (fibronectin 1)
- ATP6V1D (ATPase H+ transporting V1 subunit D)
- LYST (lysosomal trafficking regulator)
- F2RL1 (F2R like trypsin receptor 1)
- TRIM2 (tripartite motif containing 2)
- GBP2 (guanylate binding protein 2)
- RAP1GAP (RAP1 GTPase activating protein)
- SFN (stratifin)
- NPC2 (NPC intracellular cholesterol transporter 2)
- CD9 (CD9 molecule)
- DUSP4 (dual specificity phosphatase 4)
- PHLDA2 (pleckstrin homology like domain family A member 2)
- PYCARD (PYD and CARD domain containing)
- H1-0 (H1.0 linker histone)
- GABRE (gamma-aminobutyric acid type A receptor subunit epsilon)
- SC5D (sterol-C5-desaturase)
- CST1 (cystatin SN)
- F11R (F11 receptor)
- GM2A (ganglioside GM2 activator)
- SLC35D2 (solute carrier family 35 member D2)
- MOSPD1 (motile sperm domain containing 1)
- ARL4C (ARF like GTPase 4C)
- SQLE (squalene epoxidase)
- NT5E (5'-nucleotidase ecto)
- CLC (Charcot-Leyden crystal galectin)
- HMGCS1 (3-hydroxy-3-methylglutaryl-CoA synthase 1)
- IDI1 (isopentenyl-diphosphate delta isomerase 1)
- TGFA (transforming growth factor alpha)
- SCPEP1 (serine carboxypeptidase 1)
- TRIM29 (tripartite motif containing 29)
- DUSP1 (dual specificity phosphatase 1)
- GADD45A (growth arrest and DNA damage inducible alpha)
- LDLR (low density lipoprotein receptor)
- DHCR24 (24-dehydrocholesterol reductase)
- BTG2 (BTG anti-proliferation factor 2)
- HLA-B (major histocompatibility complex, class I, B)
- CD24 (CD24 molecule)
- TP53I3 (tumor protein p53 inducible protein 3)
- CDKN1A (cyclin dependent kinase inhibitor 1A)
- INSIG1 (insulin induced gene 1)
- YPEL5 (yippee like 5)
- VAMP1 (vesicle associated membrane protein 1)
- DDB2 (damage specific DNA binding protein 2)
- MVP (major vault protein)
- LDOC1 (LDOC1 regulator of NFKB signaling)
- SLC2A6 (solute carrier family 2 member 6)
- ANXA4 (annexin A4)
- GSN (gelsolin)
- ZSWIM8 (zinc finger SWIM-type containing 8)
- GPR87 (G protein-coupled receptor 87)
- NFKBIA (NFKB inhibitor alpha)
- WDR45 (WD repeat domain 45)
- PSAP (prosaposin)
- FOSL1 (FOS like 1, AP-1 transcription factor subunit)
- MSMO1 (methylsterol monooxygenase 1)
- AHNAK2 (AHNAK nucleoprotein 2)
- SERPINB5 (serpin family B member 5)
- ANXA3 (annexin A3)
- NEU1 (neuraminidase 1)
- BEX4 (brain expressed X-linked 4)
- 1060P11.3
- EPHA2 (EPH receptor A2)
- CYP1B1 (cytochrome P450 family 1 subfamily B member 1)
- VAT1 (vesicle amine transport 1)
- FHL2 (four and a half LIM domains 2)
- KRT23 (keratin 23)
- ALDOC (aldolase, fructose-bisphosphate C)
- IER5 (immediate early response 5)
- SAT1 (spermidine/spermine N1-acetyltransferase 1)
- DDIT4 (DNA damage inducible transcript 4)
- SESN1 (sestrin 1)
- IFI27 (interferon alpha inducible protein 27)
- TFAP2B (transcription factor AP-2 beta)
- AREG (amphiregulin)
- HSD17B7 (hydroxysteroid 17-beta dehydrogenase 7)
- PRSS8 (serine protease 8)
- NSDHL (NAD(P) dependent 3-beta-hydroxysteroid dehydrogenase NSDHL)
- DUSP3 (dual specificity phosphatase 3)
- FADS1 (fatty acid desaturase 1)
- SOCS2 (suppressor of cytokine signaling 2)
- KRT81 (keratin 81)
- FDPS (farnesyl diphosphate synthase)
- ACAT2 (acetyl-CoA acetyltransferase 2)

Decreased expression (49):
MCM3, NCAPG, ATAD2, KIF2C, KIF15, BDH1, PBK, EIF1AX, CDC20, PRC1, UBE2S, TNC, NCAPH, BIRC5, DLC1, FEN1, CDC6, KIF14, PLAC8, ODC1, CCNA2, SPC25, POLE2, KIF20A, MIS18A,
CENPA, KIF18B, PLK1, TSPAN13, SPAG5, DLD, CDC25A, CDK6, SERBP1, MCM10, CCNF, BUB1, RRM1, CA12, CHRDL1, GINS2, HOXC10, HSPD1, DLGAP5, AURKA, RHOBTB3, C6orf62, ADH1B, CDCA8

Gene list: BRD-K97309399_-666_MCF7_24.0_h_10.0_um
